Set: SDK1
Species: Homo sapiens
Database: Harmonizome dataset LINCS L1000 CMAP CRISPR Knockout Consensus Signatures
Description: sidekick cell adhesion molecule 1.  (NCBI Entrez Gene Database, 221935)
Link: https://ncbi.nlm.nih.gov/gene/221935
Set type: gene perturbation
Association: gene-gene associations by differential expression of gene A following perturbation of gene B
Measurement: gene expression by L1000 assay

Increased expression (249):
LTF, PLAAT4, PCP4, TMEM158, NUPR1, GDF15, PRAME, LYN, STK26, CA12, GNAS, GADD45A, IPO13, TPSAB1, AZGP1, ZBTB18, TNC, GNG11, S100A12, LCN2, ARPP19, AKAP12, VAV3, TGFBI, TOX3,
SERPINB2, NR1H2, APOD, KIT, SERPINF1, IKBKE, GLRX, GZMK, EMP3, CDC34, TPD52L1, TRIB2, DUSP5, CLDN4, GYG1, PPARG, TRIP6, CRYAB, SYNE1, MLPH, ACSL1, PXN, CRYM, ATP13A3, PTK2B,
PPP1R15A, DGKZ, INPP5A, TGM2, STC1, SFRP1, KANK1, NCF1C, DYNLL1, HMOX1, CYFIP2, S100A9, BASP1, TNFAIP8, OPN3, PLOD2, KYNU, MUC1, FYB1, CXCL13, RASGRP1, KLHL24, RNF19B, PLK2, EPS8,
SMURF2, CCL5, PHLDA2, GEM, TGFA, WASL, FNDC3B, PPP1R1A, OGDH, ZIC1, SORBS2, CUX1, KLF2, MET, EYA1, FCN1, BSG, COBL, PLXDC1, GNA11, USP3, CXCL9, COTL1, KRT7, TNIK,
CAPN3, GHR, CDK17, LGALS2, IL1RN, FAM13A, REPIN1, CCL19, ALDH3A2, DCLK1, PLAAT3, CD38, PTPRD, NIBAN1, NCDN, RORA, UBE2L6, GABARAPL1, RALA, IL7R, S100A4, CTSH, BRD4, SOCS1, CSGALNACT1,
KCNS3, CDK8, FTH1, PKN1, ICAM1, C5AR1, KDM6B, UBXN6, GCLC, COCH, HCP5, SERPINA3, IPCEF1, MITF, EFHD2, GALNT11, CPSF4, CFB, BIN1, SEC62, GSDME, RAD23B, DDAH1, EML3, PBXIP1,
TACSTD2, DNMT3A, SLC19A2, NADK, KRT6A, DGKD, DNAJC2, ITGAM, TSPYL5, IDO1, KIAA0930, BTG1, FAM117A, ALDH3A1, BAG2, CD36, ANKRD36, MYLIP, MBTPS1, TYMS, CTSD, MPC2, LPXN, AKR1C3, PRKCB,
SMAD7, NAMPT, TNFRSF25, QSOX1, HLA-B, DUSP10, EIF4G3, CHIC2, BAZ2B, CITED2, DUSP4, BTBD2, AGO3, LGR5, MGRN1, FIS1, EHD1, ENC1, MAP2K2, CST7, CXCL8, WSB2, PMP22, GGT1, NISCH,
MAGEA3, MTCL1, ALDH8A1, ZNF12, APOBEC3G, MAF, BCL2A1, MMP1, CMTR1, CAPN1, MYB, RRAGD, FGF13, MAPK6, BHMT2, AVL9, PIK3CA, CEACAM6, NOSIP, JMJD1C, GBE1, RRN3, MIR22HG, UXT, HPN,
PPFIA4, SLC4A2, EPHX1, ATP6V0E2, ORAI3, EHBP1L1, DENND5A, PSME4, SLC44A4, AGT, NEO1, PILRB, LGMN, RIT1, AKR1B1, PXDC1, YARS1, PLD3, ENTPD3, SCPEP1, PARP12, ZBTB38, ARHGEF2, CD58

Decreased expression (250):
GAPDH, TM9SF3, MRPS16, CHEK2, NPTX2, CD40, L1CAM, LAGE3, VPS72, ACAT2, AURKB, NUP85, LGALS4, BHLHE41, DPYSL3, RNASEH2A, ADGRG6, CASP2, DOK5, CLIC5, NFATC3, LYPD1, ANO10, SMCO4, TAF9B,
SPC25, ZFP36L2, FKBP5, BGN, HAPLN1, CDCA3, ID3, SST, SKIC8, GATA6, TFDP1, TMEM100, CCN2, HOXB6, TPD52, MEN1, MAB21L2, HOXB7, EIF4EBP1, MMP2, CRABP2, SELENOP, FANCG, COL11A1, ZW10,
HELLS, MUC16, TRIM36, UQCRC2, GLO1, BCAT1, ALDH18A1, PRKD3, CARMIL1, MRC2, MSLN, PRKCH, SNRPB, CDCA4, SPON1, CYP3A5, FERMT1, DFFA, CPE, SNX7, ACD, MAGED2, CHEK1, CETN2, UBE2E3,
TSPAN8, HEPH, VBP1, PKP2, NUDT21, HYOU1, MRPL19, ID1, CBR3, PDIA6, EGLN3, GRHPR, PRDX2, SI, NUP93, HAT1, SRSF6, SSR4, MYH10, COL6A1, KRT19, ARL6IP1, FDPS, KLK10, PLK1,
PEX2, CH25H, GAS1, FBXO21, ATAD2, GRAMD1C, DHRS11, CRYBG1, OXA1L, PXDN, TRAM1, ALDH3B2, CCT5, DHRS2, STOML2, KRT20, NEIL3, EEF1A2, TFAP2C, MANF, TWIST1, PCTP, PSMD10, SLC12A2, ISOC1,
SKA1, MACIR, TOX, HAUS7, EXO1, CA2, CIAO3, MATN2, ZNF207, GALNT6, COL3A1, ALDH5A1, CCNE2, IMPDH2, DALRD3, DTYMK, RPS6KA2, CYP4B1, WNT5A, MYBL2, LCP1, KIF18A, TCTN3, PAPSS2, COL8A1,
PIK3C2B, SYNGR3, NUP37, GALT, CFH, PEX3, BCAR3, DHCR24, ACOT7, RNASET2, C7, NNMT, UBL4A, VCP, RUVBL1, SKP1, ID4, UGT2B15, CLCA1, PBX3, FTO, BARD1, BTNL8, ITSN1, FANCA,
PSAT1, CMAS, UGT2B17, CENPA, SYNPO, HACD3, BACE2, NAE1, PQBP1, PGK1, WDR76, THBS2, GATC, PHB1, RBBP4, ZNF217, VPS28, SMU1, ATP5F1C, HADHA, CFAP20, DLGAP5, EIF3K, FBP1, PLA2G2A,
SELE, ABCA6, MT2A, IL10RB, TSPAN3, HEBP2, RTCB, PTTG1IP, MAGT1, ESR1, DEPDC1B, FABP1, STON1, EXOC5, CEP15, SLC26A2, HILPDA, ATG3, STT3A, LMAN1, PITPNB, CADM1, TMEM106C, BORA, MAPRE2,
GLB1, DEK, BAALC, CSE1L, PRPSAP1, SSPN, JAM2, FGFR1, JPT1, IL1R1, SGPP1, GUCY2C, ASH2L, FST, LAPTM4A, GINS4, C1GALT1C1, NSDHL, BMP2, PTPN1, DDIT4, CLIC1, H3-3B, PAPSS1, SRSF1
